Organism: Homo sapiens
Source: Enrichr library LINCS L1000 Chem Pert
Set type: genes differentially expressed after treatment with a drug or compound
Resource: https://clue.io/

Up-regulated or higher (23):
HPGD ANXA3 NCF2 ACKR3 BAD PTGER4 CYP4B1 CREB1 PSAT1 LMO4 SLC6A8 RNASE1 CEBPA PEX11A HILPDA C1QB IGFBP2 IL13RA2 C6orf62 FGFR3 HMG20B CXCL10 CCK

Down-regulated or lower (29):
- PCP4 (Purkinje cell protein 4)
- SCGB2A2 (secretoglobin family 2A member 2)
- LOC100505650
- PHLDA2 (pleckstrin homology like domain family A member 2)
- WEE1 (WEE1 G2 checkpoint kinase)
- TRDV3 (T cell receptor delta variable 3)
- THBD (thrombomodulin)
- DUSP4 (dual specificity phosphatase 4)
- MLPH (melanophilin)
- THBS1 (thrombospondin 1)
- TLK2 (tousled like kinase 2)
- TFF3 (trefoil factor 3)
- MAFF (MAF bZIP transcription factor F)
- EGR1 (early growth response 1)
- IL6 (interleukin 6)
- DUSP5 (dual specificity phosphatase 5)
- TM4SF1 (transmembrane 4 L six family member 1)
- CCN2 (cellular communication network factor 2)
- TRD (T cell receptor delta locus)
- NAV2 (neuron navigator 2)
- PEG10 (paternally expressed 10)
- MYC (MYC proto-oncogene, bHLH transcription factor)
- LDLR (low density lipoprotein receptor)
- SPRED2 (sprouty related EVH1 domain containing 2)
- IER3 (immediate early response 3)
- ESR1 (estrogen receptor 1)
- FOSL1 (FOS like 1, AP-1 transcription factor subunit)
- CCN1 (cellular communication network factor 1)
- ENPP1 (ectonucleotide pyrophosphatase/phosphodiesterase 1)

Gene list: LJP005 BT20 3H-PD-184352-3.33
